Organism: Rattus norvegicus
Source: Enrichr library DrugMatrix
Set type: genes differentially expressed in rat or human cells and tissues after a compound
Resource: https://ntp.niehs.nih.gov/drugmatrix/

Up-regulated or higher (344):
Ybx3, Selenop, Selenof, Ibsp, Nudt16l1, Lage3, Rarres2, Rpl12, Mrpl41, Hadhb, Emc3, Mrpl46, Cd74, Echdc2, Nlgn2, Dohh, Psmd5, Med21, Gpx3, Hikeshi, Yrdc, Emc6, Fuom, Sparcl1, C18h18orf32,
Cd63, Msrb1, Upb1, Aoc3, Cib1, Eef1b2, Pbld1, Lias, Erlin1, Jagn1, Cox8b, Pop5, Inmt, Mpp1, Dgat2, Rtcb, Ccl6, Igfbp2, Gbe1, Psmb3, Cops9, Ciapin1, Lyz2, Psmb4, Eci3,
Prodh2, Mrps24, Pmpca, Ggh, Nudt4, Mat2b, Slc3a1, Ndufa3, Rpsa, Ahcy, Cd302, Thnsl2, Ccni, Eif2s2, Cstb, Itpa, Uqcc2, Acadl, Timm13, RT1-Da, Mrps23, Ppp2ca, Usp3, Cyp4a8, Hacl1,
Txndc15, Cib2, Mcrip2, S100a4, Atp5f1c, Gclc, Isoc2b, Arl6ip5, Dus1l, Ezr, Ndufb5, Plpbp, Psma6, Washc3, Acaa1b, Vps29, Slc19a1, Yipf1, Mrpl9, Cops4, Sar1b, Rps15, Suclg1, Mrps35, Mcee,
Zbtb7a, Psmb7, Psmd6, Ndufaf8, Imp3, Gamt, Mrpl15, Mrps33, Slc2a5, Psma4, Txnl4b, Glul, Psmb10, Rbis, Mgst1, Gstm1, Gsta3, Hadh, Nifk, Wfdc2, Urm1, Glrx3, Cbx6, Tbca, Mrps31, Clcc1,
Ncbp1, Camk2n1, Scoc, Ube2b, Mogs, Mrpl16, Dnaja2, Poll, Trappc6a, Ppa1, Lmbrd1, Pfdn5, Ndufs7, Atp5po, Anapc2, Ppie, Cnppd1, Sephs2, Macrod1, Exosc4, Comt, Nubp1, Atp5f1d, Selenbp1, UGT1A6,
Gpx8, Bloc1s2, Ndufa10l1, Fasn, Ciao2a, Bdh2, Cul3, Pfdn1, Glyatl2, Slc22a12, Rhoc, Echs1, Cltrn, Slc22a1, Rps10, Tmem205, Hspe1, Tmbim6, Ndufb11, RGD1561181, Naxe, Pitpnb, Tmem147, Kgd4, Mgmt,
Acy1, Nr1h3, Bckdk, Pck1, Cox18, Acads, Snrnp27, Selenoh, Ldha, RT1-DMb, Ttc1, Sub1, Tmem80, Rps20, Rpl32, Ces1c, Klk1b3, Tpd52l2, Prr14l, Pef1, Wdfy1, Rps3a, Tmem223, Adora3, Ubxn6,
Higd2a, Uxt, Tns1, Rhoa, Tmem256, Mrps7, Sult1a1, Babam2, Tmem14c, Psmd4, Ltap1, Trir, Nit1, Bola1, Cdo1, Cdc5l, Psmc2, Itm2c, Uso1, Tmem176a, Fabp4, Churc1, Dcn, Rps19, Alad,
Bsg, Mpc1, Marchf6, Egfl8, Ppfia4, Cmtr1, Glod5, Psma5, Kcna2, Cisd1, Auh, Ivd, Kat5, Acsm2, Akr7a3, Cbr4, Rpl6, Plpp2, Fbxo9, Cidea, Me1, Fcgrt, Psme1, Slc6a18, Ypel3,
Actl6a, Fam98a, Cmbl, Amfr, Slc7a12, Stau1, Tst, Grpel1, Fuca1, Acat1, Acadvl, Lrrc42, Rps17, Cox7a2l, Nme1, Aspa, Slc37a4, Lamp1, Pisd, Utp3, Mrpl32, Phb2, Ca2, Lypla1, Timm10,
Il33, Nme3, Iah1, Cox14, Uqcrc2, Pxmp4, Ephx2, Kmt2b, Ndufb8, Decr1, Atp6v1h, Gsta2, Ubl3, Polr2g, Ucp1, Commd6, Kiaa1191, Retsat, Kdelr1, Gnmt, Samm50, Nit2, Pdcd6ip, Mrps14, Cox7b,
Tmed7, Coro1b, Srrm2, Urod, Pnpla2, Sdhb, PTHR1, Exosc5, Timm21, Apoo, Atp6v0b, Eif5, Tmem126a, Idh3g, Gadd45gip1, Atp1b1, Mrpl53, Prkd3, Serp1, Rps11, Popdc2, Krt7, Plaat3, Cdipt, Hibadh,
Lrpap1, Sccpdh, Hsd17b10, Cyp2e1, Pccb, Aifm1, Tfam, Selenow, Atp5mc2, Maf1, Cpt1a, Ctsf, Cpq, Atp6v1f, Polg2, Tmem50a, Nae1, Tmem134

Down-regulated or lower (256):
Aadat, Abcc4, Acly, Acox1, Acsl3, Acta2, Adamts1, Agrn, Agxt2, Akap12, Akr1b1, Alb, Anapc5, Ankrd13c, Anpep, Anxa5, Ap2m1, Apcs, Apoa2, Apoc1, Apoe, Aqp7, Arf4, Atf3, Atp2b1,
Atp5f1a, Atp5mc1, Atp5mc3, Atp5mf, Atp5pb, Atp6ap2, Atrnl1, Bcap31, Bex3, Bmal1, Bpgm, Bri3, Btg2, Bzw1, C1qbp, C5h1orf210, Ccdc47, Ccn2, Ccnt2, Cdc42, Cdh1, Cdk1, Cdv3l1, Cebpd, Cfl1,
Chchd3, Chpt1, Cisd3, Ckap5, Clcnka, Clk4, Clta, Cltc, Cnot2, Col18a1, Col4a1, Col6a3, Commd9, Cryz, Ctsl, Cux1-ps1, Cx3cl1, Cxcl10, Cxxc5, Cyb5b, Cycs, Ddc, Ddit4l, Dennd5a, Depp1,
Dgkg, Dio1, Dlat, Dot1l, Dpp4, Dstn, Dusp11, Dusp2, Dusp3, Dusp7, Dync1i2, Dynll1, Ehd1, Eln, Emc10, Enpep, Epcam, Etnk1, Ewsr1, Fabp1, Fads1, Fbln5, Fbp1, Fem1b, Fgf9,
Fh, Flna, Fmo1, Fos, G3bp2, G6pc1, Gadd45a, Gatm, Gc, Gclm, Glmp, Gpm6a, Grhpr, Gss, Gstp1, Gucy1b2, H1f0, Haao, Hand1, Hao2, Herpud1, Hmga2, Hmgb1, Hmgn1, Hnrnpm,
Hp, Hrg, Hsbp1, Hspa5, Ifrd1, Igfbp5, Inhbe, Irak1, Irf2bpl, Itgb1, Jun, Junb, Kank1, Kctd6, Klf4, Lamp2, Lamtor1, LOC103690178, LOC690109, Lrp2, Lrpprc, Ltbp4, Maf, Mgp, Micos10,
Mif, Mrfap1, Msmo1, Mxd4, Myadm, Myh9, Nap1l4, Nat8f3, Ndel1, Ndrg1, Ndufs2, Ndufs6, Nedd4l, Nfib, Nid2, Nnt, Nomo1, Nptxr, Nrep, Numa1, Osgin1, Pcolce, Pecr, Per1, Perp,
Pgam1, Pgk1, Pnrc1, Ppfibp1, Ppp1r1a, Prdx1, Psat1, Psma2, Psph, Ptdss1, Pts, Pyroxd2, Rab11fip3, Rbms3, Rbp1, Rfc1, Rfk, Rin2, Rpl10, Rpl23, Rpl39, Rps6, Rps8, S100a16, Sdcbp,
Serpina3c, Sft2d2, Slc16a1, Slc22a18, Slc25a3, Slc29a3, Slc38a2, Smim7, Sod2, Sostdc1, Sparc, Spp1, Spp2, Src, Stat3, Stmn1, Sult1e1, Sumo3, Tacr1, Tagln2, Tarbp2, Tceal9, Tcp1, Tff3, Tgm2,
Tgoln2, Thada, Tln1, Tmed10, Tmed2, Tmed9, Tmem252, Tmem51, Tnc, Tnfrsf12a, Tnfsf12, Tpt1, Trim35, Tspan3, Ttyh3, Tuba1b, Tubb4b, Tubb5, Txn1, Txnip, Umod, Uqcrh, Use1, Vdac3, Wbp1l,
Wls, Wsb2, Zeb1, Zfp36, Zfp36l1, Zfp638

Gene list: Betahistine-1500 mg/kg in Water-Rat-Kidney-3d
